Organism: Homo sapiens
Source: Harmonizome dataset LINCS L1000 CMAP CRISPR Knockout Consensus Signatures
Set type: gene perturbation
Association: gene-gene associations by differential expression of gene A following perturbation of gene B
Measurement: gene expression by L1000 assay

Increased expression (250):
HSPB1, IFI27, S100A8, XPO7, S100A9, TNFSF10, ADM, IFI44L, ISG20, KRT23, SAT1, H2AC6, S100A7, CLTB, FXYD3, SERPINA1, CD9, IFIT1, ISG15, CDH1, DNAJC6, TPD52L1, CDKN1A, MT1X, F3,
EIF2S3, KRT5, MX1, ANXA1, SLPI, STOM, MYOF, F2RL1, ATF3, IFITM1, CSTA, GRIA2, GPM6B, CTSS, SERPINA3, CRYAB, KRT6A, CA2, PHLDA2, RSAD2, LITAF, GPRC5A, TUBB2A, IFI6, CLCA4,
MAL, IFIT3, EIF5A, TSPAN1, VAMP8, ABAT, KYNU, SLC2A1, H2BC5, SLC26A2, DNAJB9, CA12, L1CAM, NPY1R, PADI2, H1-2, IFIH1, TRIM22, ANXA2P2, DEPP1, XIC, CXCL12, PSMB9, CYP4B1, BLNK,
GABRP, CHST15, PROM1, SCGB2A1, BCL2A1, CLU, EFNA1, DDIT4, SIK1, NT5E, MX2, PSAP, SNCA, ZMYND8, METRN, ERAP2, MXI1, CD59, MFAP3L, AREG, SLC2A10, PRNP, CAST, YPEL5, PELI1,
REEP5, MT1F, S100A2, NEBL, OAS1, SLC17A5, WIPI1, KRT19, OXA1L, CSRP2, ADIRF, KRT15, CLDN8, TPBG, FNDC3B, KRT13, SLC31A2, ABCA1, AIM2, ID1, TMEM140, HTATIP2, PFKFB3, TAP1, RND3,
HILPDA, KRCC1, GRAMD2B, ALDH1A1, CAMK2N1, SLC2A5, ZIC1, MT1G, ASAP2, LRRFIP1, NRCAM, MAP1LC3B, SLC4A1, TNFRSF10B, ABLIM1, INPP4B, ABCG2, KRT6B, MS4A12, AKR1C3, TRIM16, LEPROT, FGF1, SLC22A4, OAS2,
FAM107A, TJP2, S100P, GBP2, CP, NAB1, MKNK2, DDR2, FAXDC2, MT2A, ERGIC2, PLP1, PPP1R15A, CTSB, CD14, EEF1A2, CXCL8, SMPDL3A, TGFA, PLEKHA1, COBLL1, CEACAM7, FOSL2, ACKR3, SPINT2,
CXCL10, BLVRB, NPIPB3, SFRP1, UBE2L6, IDH2, SP100, SNHG32, SLC27A2, SP110, COX6B1, GULP1, DKK1, RELB, IFI44, AHSP, S100A14, PIGP, OPTN, SPRR3, OSTF1, BIRC3, LY75, NT5C2, RIPK2,
COG7, SELL, B3GNT2, BTG2, SSBP2, HSBP1, ARL6IP5, TMEM59, HERC6, SPRR1B, THBD, RRAGD, HSPA6, IFI16, FIS1, TRAF3IP2, MYLIP, MYO1C, CA4, PPP2R2A, SELENOP, BMP7, CAPN3, HLA-E, CTSD,
VCL, GALNT14, CARMIL1, PFN2, RIOK3, CTBS, FGF9, COL21A1, ALAS2, ARMCX1, ELF1, ABCG1, ANKRD6, STAT1, YIPF6, NMRK1, ADGRG6, HBD, PLCB1, AKR1B10, AHNAK2, KLF5, S100B, ZNF277, PRAME

Decreased expression (247):
HMGCS1, LSM5, RPS4Y1, ADO, KDM5D, CHAC1, G0S2, DMBT1, RNPS1, DDAH1, CD320, EIF1AY, GATA6, DPYSL3, NBL1, CDH11, REG3A, C7, HS2ST1, NR2F1, SLIT2, COMP, SUB1, SUV39H1, REG1A,
EFHD2, WDR7, DEGS1, THAP12, AGR2, AURKB, SLC75A1, SPRED2, FOXF1, HSD11B1, FOXM1, MEIS2, NFATC3, HOPX, NUSAP1, ACAA2, ELN, MMP2, ACTL6A, COL6A3, DDX3Y, TMEM267, FASN, KIF18B, H2AX,
CDCA3, GTSE1, MXRA7, TARDBP, MCM5, POLE2, PGC, TMEM106C, ARID4A, DLK1, GAL, CTBP1, SKP2, GUSB, LRFN4, TPSAB1, MFAP2, PLCXD1, HMGB2, PIMREG, FST, CYP51A1, PLK1, SMTN, CDC45,
POLD2, VWF, CCND2, MAZ, TACC3, LGR4, SAC3D1, ECT2, CSK, REG1B, KIF20A, NSMF, CBX3, PLCB3, LMNB2, TK1, HNRNPD, ACTC1, GSTA4, SPC25, EPHB2, CILP, KCTD12, PRKAR1A, IGF1,
SPON2, SERPINE2, DVL1, DEFA5, FABP4, NMU, AKR7A2, TRMT5, NPTX1, OIP5, PSRC1, NSD2, GSTT1, SKIC2, PIK3C2B, MYH11, SFTPB, NSG1, TRIO, ZFPM2, PAEP, TAGLN, COPS7A, LBR, SLC25A1,
SFTPC, MPRIP, MTRR, KANK2, ANP32E, NR5A1, TCF21, JUND, DGCR8, HAS2, NECTIN3, CHKA, COL3A1, THOC6, DPYSL2, INTS1, ST6GALNAC5, TROAP, SPRY4, TRIB2, TFF3, RAPSN, SF3B4, CAPN15, DGKZ,
SPRY2, DAZAP1, PSPH, RASIP1, SH3BGRL, EMID1, DPY19L1, MAD2L1, CD209, GGCT, TBCD, NEK2, PRKDC, VEGFB, COL16A1, ITGBL1, DEFA6, PAIP1, PENK, CPS1, TTC38, CALD1, SLC7A11, TARP, WTAP,
DROSHA, VKORC1, CIT, TMEM158, AKR7A3, PFAS, MAT2A, ICE1, OPLAH, TPI1, HADHA, LGALS4, RNF43, YEATS4, SLC7A8, CCNF, THAP11, KCNK3, FAM193A, LUC7L3, TMEM204, IL7R, TSPAN12, PWWP3A, TSPAN8,
CERK, FEN1, DLGAP5, ENG, CD81, FBXO21, FKBP9, MAD1L1, BRD9, RPA3, LMNB1, PTP4A3, DENND4B, TARS1, BIRC5, G3BP2, COL6A2, SPRY1, RERE, RANBP1, NELFB, DGS2, TMEM109, CDC7, MICU2,
NUP107, SERPINF1, SRRM2, PAFAH1B1, SLC29A1, PDGFRA, PPP2R1B, LPCAT1, TOP2A, SFTPA2, PCGF3, EGR2, WIZ, FXYD6, TRIP13, TFAM, CNPY3, NUDT1, RACGAP1, FCER2, MYBL1, AP1AR

Gene set: H2BC11
H2B clustered histone 11 (NCBI Entrez Gene Database, 8970)
Link: https://ncbi.nlm.nih.gov/gene/8970
